Organism: Homo sapiens
Source: Enrichr library Gene Perturbations from GEO
Set type: genes differentially expressed after knockdown, knockout, mutation or overexpression of the named gene
Resource: http://www.ncbi.nlm.nih.gov/geo/

Up-regulated or higher (246):
SP100, RPS6KB1, PSMB10, EDF1, COX7A2, SKA2, ZNFX1, ATP6V1F, OAS1, NT5C3A, RPL38, ANXA7, UGT1A4, IFITM1, SUMO1, BST2, IFITM2, MRPL57, RNF149, EIF2AK2, ISCU, IRF9, ISG20, AHSA1, TMSB4X,
MT2A, HMGN2, APOBEC3B, PGAM1, DYNLL1, SERF2, TDRD7, ZC3HAV1, MT1HL1, MT-ND3, PSMA4, MYD88, SHISA5, LOC100505497, HLA-A, SNRPG, DTX3L, FAM32A, SAMHD1, USP18, COX5A, TFF1, IRX3, TBCA, HLA-E,
GMNN, MMADHC, ISG15, SOD1, DNAJA1, IRF7, NDUFC2, PTMA, DCAF6, RABAC1, REEP5, HLA-G, CKS2, ID1, OAS2, H2AC6, OASL, THOC7, UBE2L6, TAPBP, PSMA3, ATP6V1G1, OPHN1, DDX60, ARMCX1,
ID2B, IFIT3, LOC728825, NOP10, COX8A, TNFRSF12A, ABRACL, LARP1, MRPS21, ADAR, LAPTM4A, FXYD3, H2BC5, LAP3, MT-CO2, SEC61B, ARLN, ELOVL7, CRABP2, UQCRFS1, GABARAPL2, AP2S1, CCL5, RPL36, NMI,
TBC1D9, H2BC12L, PTMAP5, LGALS3BP, IFI6, CYP1B1, RNASEK, UBB, TRMT5, ACTB, TUFT1, PARP14, ID3, PSME1, SHFL, PPIA, STAT1, EIF4H, HLA-C, PSMA5, HSPA1B, IFIT5, PLSCR1, BAZ1A, MT-ND6,
HSP90AA1, H2BC6, QPRT, RPL41, TAP1, EMC6, SRP19, HLA-F, CD164, CMPK2, H2AZ1, PHF11, MYL12B, HSPE1, SHTN1, MRFAP1, RBCK1, ZFYVE21, PSME2, SNRPF, IFIT2, PNPT1, ATP1B1, DDX60L, TMSB10,
ID2, TXNIP, NDUFAB1, FTH1P5, IFIH1, LAMTOR1, TM2D3, ARPC2, MYL12A, TRIM25, HSPA1A, NDUFA8, IFI27, HMGN1, PARP9, PSMA6, IFIT1, MT-ND4, SEM1, OAS3, PPCS, RPL35, BEX3, PFDN4, MARCKSL1,
H3C10, SLC6A14, GATA3, XAF1, H2AC19, FMR1, ATF4, TSPAN13, H3P6, MT-CO1, RPS27, GAPDH, SAMD9, UBC, B2M, MIF, ITM2B, PSMB4, HLA-B, MB, PRDX4, TMEM50A, CSTA, COX6C, HIGD2A,
PITPNB, TNFSF10, NPTN, PSMB9, IFI35, TMA7, MT1X, PSMB1, S100A11, CSNK2B, H2BC12, PPA1, IER2, RPS11, TCEAL1, RPS29, TRIM21, NQO1, HERC5, NFKBIA, TPT1, H1-0, CEBPB, RNF114, RAC1,
MAD2L1BP, IFITM3, NDUFB4, RPL36AL, MAPK6, MT1H, RIGI, PSMA7, STAT2, CHMP5, RPS26, PFN1, PPIC, PARP12, AKR1C2, PSMG2, SMIM26, DYNLT1, DNAJC1, AMIGO2, SP110

Down-regulated or lower (354):
ACLY, ADSL, AGR2, AGR3, AHCY, AIDA, AMZ2, ANAPC13, ANP32B, ANXA2, ANXA2P2, ARL6IP1, ARL6IP5, ARMCX6, ARPC1A, ARPC5, ARPP19, ASAP2, ATIC, ATP5F1A, ATP5F1B, ATP5F1C, ATP5MC1, ATP5MJ, ATP5PB,
ATP5PD, ATP6V1D, BASP1, BLOC1S2, BRI3BP, BTF3, BZW1, BZW2, C14orf119, C17orf58, C2orf69, CALM1, CANX, CBX3, CCDC47, CCNB1IP1, CCND1, CCNG1, CCT2, CCT4, CCT7, CD63, CDH1, CDK1, CDKN1B,
CDKN3, CERS2, CETN2, CETN3, CHMP4A, CHP1, CIAO2A, CKS1B, CLIC1, CLTA, CLTC, COPS2, COX7A2L, CS, CSDE1, CXXC5, DAD1, DANCR, DAP3, DCPH1, DDIT4, DDX21, DDX39A, DDX6, DERL1,
DHRS2, DHX15, DKK1, DSP, DSTN, DYNC1I2, DYNC2I2, DYNLT3, ECHS1, EEF1A1, EEF1B2, EEF1D, EEF1G, EEF2, EID1, EIF1, EIF2AK1, EIF2S1, EIF2S3, EIF3CL, EIF3D, EIF3E, EIF3H, EIF3I, EIF3K,
EIF3L, EIF4B, EIF4G2, ELF1, ENO1, ENOPH1, ESRP1, FAM162A, FAU, FTL, GABARAP, GARS1, GAS5, GATD3, GDI2, GET1, GGCT, GHITM, GLO1, GPI, GRPEL1, GTF3A, GTF3C6, H2AJ, H3-3B,
H4C3, HDAC1, HDDC2, HDGF, HIF1A, HIGD1A, HILPDA, HMGB1, HMGB2, HMGN3, HNRNPA3, HNRNPAB, HNRNPF, HNRNPK, HSBP1, HSP90AB1, HSPA8, HSPD1, IARS1, IARS2, IER3, IGBP1, ILF2, IMPDH2, IPO7,
ISOC1, ITGAE, JAGN1, JPT2, KIAA1191, KLHDC2, KPNA2, KRT8, LAPTM4B, LGALS1, LINC00052, LOC93622, LTAP1, LUZP6, LXN, MAEA, MAGED1, MDH1, MEST, MLH1, MLPH, MMGT1, MRPS24, MTHFD1, MTHFD2,
MXI1, MYB, MYCBP, MZT1, NACA, NAP1L1, NBPF10, NBPF11, NBPF14, NBPF15, NCOA4, NDUFB9, NDUFS5, NELFCD, NHP2, NMD3, NME1-NME2, NONO, NOP53, NOP58, NPC2, NPM1, NRAS, NSA2, ODC1,
OSTC, PABPC1, PABPC3, PAICS, PARK7, PCNP, PDCD10, PDZD11, PFDN5, PHB2, PIM3, PKIB, PLP2, POLR2G, PPIL1, PPIL3, PPP1CA, PPP1R15B, PPT1, PRELID1, PRIM1, PSMA1, PSMB7, PSMC1, PSMC5,
PSMD10, PSMD8, PTDSS1, PTENP1, PTP4A2, PTTG1IP, QARS, RAB13, RAB1A, RAB31, RAB6A, RACK1, RAN, RAP1B, RBMX, RCC2, RCN2, RGS22, RHPN2, RPL11, RPL13A, RPL14, RPL15, RPL17, RPL21,
RPL22, RPL23, RPL24, RPL27, RPL3, RPL30, RPL36A, RPL4, RPL5, RPL6, RPL7, RPL7A, RPL9, RPLP0, RPLP0P6, RPN1, RPN2, RPS12, RPS13, RPS16, RPS2, RPS27A, RPS3, RPS3A, RPS4X,
RPS5, RPS6, RPS7, RPS8, RPS9, RPSA, RSL24D1, RUMY4, S100A16, SCD, SDCBP, SELENOF, SEMA3C, SERPINA3, SF3B1, SLC25A3, SLC25A5, SLC25A6, SLC38A2, SLC39A6, SLIRP, SMIM14, SNHG1, SNHG16, SNHG29,
SNHG6, SNHG8, SPCS2P4, SPPL2A, SRP14, SRRM1, SRSF1, SSR2, SSR3, STUB1, SULF2, TAF7, TAGLN2, TMBIM4, TMBIM6, TMED2, TMEM183BP, TMEM243, TMEM64, TOB1, TOMM20, TOMM6, TPD52L1, TPD52L2, TUBA1A,
TUBA1B, TUBB, TXNDC5, UBE2C, UBE4A, UCP2, UFC1, UGDH, UGP2, UQCRC2, UQCRH, UTP18, VBP1, VDAC2, WDR12, WSB2, XBP1, XPOT, XRCC5, XRCC6, YBX1, YWHAE, YWHAG, YWHAQ, YWHAZ,
ZFAS1, ZMAT2, ZMPSTE24, ZNG1A

Set: MIR22 OE human GSE17508 sample 2332
Study: GSE17508
